Set: CPC007 HT29 6H-wortmannin-10.0
Species: Homo sapiens
Database: Enrichr library LINCS L1000 Chem Pert
Set type: genes differentially expressed after treatment with a drug or compound
Resource: https://clue.io/

Up-regulated or higher (38):
ADCY3, ADCY9, AGK, AKR1C2, ALG12, APBB1, ARFGEF1, ARHGEF3, ATP5F1D, CALM1, CALU, CAPN1, CAPN10, CAPN9, CBLL1, CLDN7, CLEC4A, COX7A2, CRYZ, DUSP22, EIF3A, FHIP2B, HCCS, KLHL9, MLEC,
MPC2, MRPL12, NPHP4, NTRK2, PKP3, PRNP, PTGES, RAP1GAP, RBM6, SMC1A, SPAG7, WASHC3, ZWINT

Down-regulated or lower (39):
AGFG2, CLPTM1, IL16, FTCD, SH3BP5, BTC, GNAL, DSCC1, BCAT1, ARL1, EED, ZSCAN16, ADRB1, DOCK9, SKIC2, CPOX, ADRA1A, ATP6V1D, GRIA3, BTD, FAM149B1, HLA-DRA, ARF1, HK3, COBLL1,
DPP6, GABRE, ZSCAN12, GABRR2, ZNF586, BMP1, GABRQ, ESS2, FBXO9, RXYLT1, LIPA, DRAP1, GGTLC2, CILP
